Organism: Rattus norvegicus
Source: Enrichr library DrugMatrix
Set type: genes differentially expressed in rat or human cells and tissues after a compound
Resource: https://ntp.niehs.nih.gov/drugmatrix/

Up-regulated or higher (303):
Cr1l, Sod1, Mrps30, Paics, Hectd1, Foxa3, Pld2, Acox2, Mef2a, G0s2, Acadm, Pdk4, Park7, Fabp7, Chchd3, Slc7a9, Tbca, Egfr, Hspa8, Asxl1, Chchd6, Inhbe, Cdv3l1, Hdip1, Ppp4r3a,
Coq7, Slc25a33, Perp, Txnip, Chpt1, Slc22a7, Decr1, Rsl1d1, Vrk3, Tln2, Hmgn1, Dapk1, Top1, Mtch2, Ppcs, Adipor2, Dnajb9, Nptxr, Pnpla2, Galnt2, Mrps5, Ndufb7, Crat, Adtrp, Sult1e1,
Lrp6, Akr1c3, Bzw1, Ndufb11, Adi1, Fcgrt, Mrpl30, Rnf10, Dusp2, Bckdhb, Bbs2, Crot, Orm1, Acadl, Pgam1, Sdhb, Uqcrc2, Ube2b, Psma2, Hadhb, Glod5, Herpud1, Rps3a, Atp5mc3, Mrps33,
Mxd4, Atp5f1c, Psma4, Tgoln2, Nme2, Uqcrh, Mgmt, Acaa2, Ndufb8, SULT1C1, Tacr1, Ehhadh, Rps17, Cela1, Hnrnpm, Cpne3, Cidea, Fahd2a, B3gnt7, Rpl23, Gk, Pcmtd2, Ldha, Tubb4b, Mgst1,
Asic3, Vnn1, C5h1orf210, Gjb1, Fmc1, Ndufa10l1, Dhrs7, Otc, Araf, Cisd2, Slc7a12, Ddx6, Sert1, Apoc1, Mrpl11, Pgap6, Dusp11, Hadh, Aldh3a2, Hspe1, Pex19, St3gal6, LOC364802, Ndufa5, Rps6,
Chdh, Adhfe1, Eif2s1, Me1, Lrp1, Rps19, Spop, Hmga2, Etfb, Slc25a30, Sars1, Cdc42, Cox14, Pxmp2, Cpt1b, Rps20, Pgrmc2, Adh1c, Lias, Vdac2, Acaa1b, Spon2, Urah, Rpl32, Ephx2,
Atp2b1, Lage3, Cfap126, Slc4a4, Papss1, Gpat4, Cib2, Ccng1, Pxmp4, Gnmt, Ybx1, Slc16a1, Fam98a, Anapc2, Psmb3, Ca3, Shmt2, Psmc1, Creg1, Sppl2a, Smad5, Stradb, Cmbl, C5h1orf50, Mrpl18,
Rbis, Eci3, Capn15, Rps8, Stard10, Pttg1ip, Isca2, Nudt7, Mmp2, Hacl1, Aig1, RGD1561181, Tpt1, Fyttd1, Ndufa3, Acat1, RGD1564906, Popdc2, Mrpl43, Flna, C1qbp, Ibsp, Mtarc2, Fh, Serpini2,
Prdx1, Pfkfb1, Atp5pb, Ghdc, Rcor1, Samm50, Urod, Rps10, Trnt1, Kmt2b, Slc38a4, Naxe, Adra2b, Slc27a2, Comt, Qki, Psma6, Rrp7a, Tarbp2, Acox1, Man2a1, Nr2f2, Lman1, Sdf4, Rai14,
Cisd3, Bcap31, Arhgef7, Rpl21, Cdh17, Leng9, Cisd1, Use1, Hsd17b2, Cdc50a, Scp2, Acsl4, Jade1, Fbxw5, Adora3, Immt, Acadvl, Rnls, Eef2, Gc, Trap1, Selp, Srek1ip1, Papola, Hsd17b10,
Rbbp7, Banf1, Arhgef12, Abcd3, Ldhal1, Psmd4, Grhpr, Ndufs7, Itpa, Tmem50a, Nlgn2, Mcrip2, Rbm8a, Eif3a, Lhpp, Nradd, Faap24, Etf1, Vdac3, Acsl1, Mif, Tmem14c, Polr2i, Mrnip, Pip5k1c,
Stt3b, Atp5f1a, Map2k5, Mrps35, Mterf4, Plpp3, Vps51, Ndufv2, Gbe1, Sorbs1, Enpp2, Pum3, Tnf, Ddx24, Calm2, Prpsap2, Rps11, Enc1, Med1, Katnbl1, Mtarc1, Scn4a, Stmn1, Nsa2, Cyp2e1,
Cpt1a, Kcna2, Adora1

Down-regulated or lower (297):
A2m Aadac Abca8a Abcc2 Abcc6 Abhd14b Abhd2 Abi1 Acly Acss2 Acta2 Adamts1 Agt Ahcy Akr1a1 Akr1c14 Akr1d1 Akr7a3 Alb Alcam Anapc11 Ang Ankrd13c Aox1 Apcs
Apoa1 Apoa2 Apoa5 Apoe Asgr1 Asgr2 Aspg Atp5mc2 Avpr1a Azgp1 Baat Babam2 Bmal1 Bsg C1qa C1qb C1qc C1s C3 C4bpa C9 Carhsp1 Cavin3 Ccdc47 Ccl6
Cd302 Cd63 Cd74 Cept1 Ces1e Cfi Cggbp1 Chka Cldn3 Col4a1 Copa Copb2 Cope Cp Cpb2 Cpeb4 Cpn1 Cpq Crem Csad Csrp1 Cth Ctsc Cxcl12 Cyb5a
Cyp1a2 Cyp2c11 Cyp2c22 Cyp2c6 Cyp3a18 Cyp3a23-3a1 Cyp4f6 Dcxr Ddc Depp1 Dgat2 Dhtkd1 Dio1 Dmgdh Dnase1l3 Dpyd Dram2 Dus1l Ebp Ebpl Echs1 Eif4g2 Eif5 Emc3 Ephx1
Ethe1 F5 Fabp1 Fads1 Fasn Fbp1 Fetub Fgb Fkbp11 Fmo5 Ftcd Gabarap Gamt Gck Gclc Gclm Gdi2 Gls2 Glyatl2 Gne Gsta2 Gstm1 Gsta3 Gusb H1f0 Haao
Hal Hao2 Hhex Hmgcr Hnrnpk Hp Hpn Hprt1 Hrg Hspa5 Htra1 Iah1 Id2 Ier2 Igfbp3 Inpp5d Insig2 Isyna1 Itih3 Itih4 Kdelr1 Khk Pnp Klkb1 Kmo
Lamp1 Lamp2 Lamtor1 Lcat LOC120101643 LOC302085 Lypla1 Mal2 Manf Maob Mat1a Mgat4b Minpp1 Mpc1 Mpst Msmo1 Mst1 Mvd Myh9 Napa Nfe2l2 Nqo1 Nr1h4 Nrep Nsdhl
Nsun2 Nt5e Nudt4 Oaf Osgin1 P4hb Pawr Pccb Pck1 Pdia3 Pdia4 Pdia5 Pfdn5 Pgk1 Pgrmc1 Phlda3 Pigl Pkdcc Plaat3 Plg Pmvk Pnrc1 Polg2 Pon1 Pon2
Ppa1 Ppp1r3c Prdx4 Prelid1 Proc Prodh2 Prph Psma1 Psmb10 Psmb4 Psme1 Pts Puf60 Raly Rbp1 Rcl1 Retsat RGD1565157 Rida Rnase4 Rnh1 Rpl10 Rpl10a Rpl12 Rpl39
Rpl6 Rpsa RT1-Da Sar1b Sc5d Sdcbp Sdf2l1 Sec22b Selenof Selenop Selenow Serp1 Serpina10 Serpina11 Serpina3c Serpina3m Serpina3n Serpind1 Serping1 Sigmar1 Slc10a1 Slc19a2 Slc22a1 Slc2a2 Slc37a4
Slc38a3 Slc6a13 Slco1a1 Slco2b1 Smim14 Snrnp25 Snw1 Sparc Spp2 Srd5a1 Srsf5 Stac3 Sub1 Sult2a1 Swi5 Taldo1 Tars1 Tent2 Tm4sf4 Tmbim6 Tmed2 Tmed7 Tmem176a Tmem205 Tmem256
Tmem97 Tmub1 Tram1 Tsc22d1 Tsku Tspan12 Tst Tuba1b Txn1 Tyrobp Ube2v2 Ugdh Ugp2 UGT1A6 Ugt2b15 Uso1 Vkorc1 Vtn Wfdc2 Zfp36l1 Znrf1

Gene set: Bezafibrate-100 mg/kg in Corn Oil-Rat-Liver-1d
